Gene set: LJP007 HEPG2 24H-WZ-4002-10
Species: Homo sapiens
Database: Enrichr library LINCS L1000 Chem Pert
Set type: genes differentially expressed after treatment with a drug or compound
Resource: https://clue.io/

Up-regulated or higher (99):
- MXI1 (MAX interactor 1, dimerization protein)
- F5 (coagulation factor V)
- FGFR1 (fibroblast growth factor receptor 1)
- HTATIP2 (HIV-1 Tat interactive protein 2)
- IRS2 (insulin receptor substrate 2)
- UCHL1 (ubiquitin C-terminal hydrolase L1)
- KDM5A (lysine demethylase 5A)
- PDCD4 (programmed cell death 4)
- AKR1B10 (aldo-keto reductase family 1 member B10)
- LRP10 (LDL receptor related protein 10)
- TGM2 (transglutaminase 2)
- ACSL1 (acyl-CoA synthetase long chain family member 1)
- RAP1GAP (RAP1 GTPase activating protein)
- ACTN1 (actinin alpha 1)
- KYNU (kynureninase)
- CDKN1C (cyclin dependent kinase inhibitor 1C)
- ANXA5 (annexin A5)
- ABHD4 (abhydrolase domain containing 4, N-acyl phospholipase B)
- EIF2S3 (eukaryotic translation initiation factor 2 subunit gamma)
- CPD (carboxypeptidase D)
- DAB2 (DAB adaptor protein 2)
- MECOM (MDS1 and EVI1 complex locus)
- ALDH6A1 (aldehyde dehydrogenase 6 family member A1)
- BHLHE41 (basic helix-loop-helix family member e41)
- TUBB2B (tubulin beta 2B class IIb)
- CFDP1 (chromatin remodeling protein CFDP1)
- FRAT1 (FRAT regulator of Wnt signaling pathway 1)
- AKR1C3 (aldo-keto reductase family 1 member C3)
- PLPP2 (phospholipid phosphatase 2)
- RRS1 (regulator of ribosome synthesis 1)
- SOX9 (SRY-box transcription factor 9)
- FOXN3 (forkhead box N3)
- EIF4B (eukaryotic translation initiation factor 4B)
- TM4SF1 (transmembrane 4 L six family member 1)
- TSC22D1 (TSC22 domain family member 1)
- CST1 (cystatin SN)
- MAP1B (microtubule associated protein 1B)
- TXNRD1 (thioredoxin reductase 1)
- CBS (cystathionine beta-synthase)
- KRT7 (keratin 7)
- CCPG1 (cell cycle progression 1)
- GPX2 (glutathione peroxidase 2)
- PDZK1IP1 (PDZK1 interacting protein 1)
- PHGDH (phosphoglycerate dehydrogenase)
- PLCB4 (phospholipase C beta 4)
- XIST (X inactive specific transcript)
- VNN1 (vanin 1)
- WNK1 (WNK lysine deficient protein kinase 1)
- KRT18 (keratin 18)
- SPAG16 (sperm associated antigen 16)
- TWIST1 (twist family bHLH transcription factor 1)
- MARCKS (myristoylated alanine rich protein kinase C substrate)
- VIM (vimentin)
- CTSD (cathepsin D)
- DCLK1 (doublecortin like kinase 1)
- TMPRSS3 (transmembrane serine protease 3)
- ERBB3 (erb-b2 receptor tyrosine kinase 3)
- ZEB2 (zinc finger E-box binding homeobox 2)
- CCNG2 (cyclin G2)
- GCLC (glutamate-cysteine ligase catalytic subunit)
- CSGALNACT1 (chondroitin sulfate N-acetylgalactosaminyltransferase 1)
- LIMCH1 (LIM and calponin homology domains 1)
- CHST15 (carbohydrate sulfotransferase 15)
- PLAAT3 (phospholipase A and acyltransferase 3)
- C5AR1 (complement C5a receptor 1)
- RRAGD (Ras related GTP binding D)
- KAZN (kazrin, periplakin interacting protein)
- PRKD1 (protein kinase D1)
- NUPR1 (nuclear protein 1, transcriptional regulator)
- SLC7A7 (solute carrier family 7 member 7)
- SQSTM1 (sequestosome 1)
- NQO2 (N-ribosyldihydronicotinamide:quinone dehydrogenase 2)
- TSPAN8 (tetraspanin 8)
- HMGCS1 (3-hydroxy-3-methylglutaryl-CoA synthase 1)
- SLC67A1 (solute carrier family 67 member 1)
- MTHFD2 (methylenetetrahydrofolate dehydrogenase (NADP+ dependent) 2, methenyltetrahydrofolate cyclohydrolase)
- CD36 (CD36 molecule (CD36 blood group))
- EPB41L3 (erythrocyte membrane protein band 4.1 like 3)
- LOX (lysyl oxidase)
- CRISP3 (cysteine rich secretory protein 3)
- SULT1C2 (sulfotransferase family 1C member 2)
- MAFF (MAF bZIP transcription factor F)
- DEPP1 (DEPP autophagy regulator 1)
- FXYD2 (FXYD domain containing ion transport regulator 2)
- FBP1 (fructose-bisphosphatase 1)
- SLC7A11 (solute carrier family 7 member 11)
- QPCT (glutaminyl-peptide cyclotransferase)
- INSM1 (INSM transcriptional repressor 1)
- MEGF9 (multiple EGF like domains 9)
- LAMP1 (lysosome associated membrane protein 1)
- SULT1A1 (sulfotransferase family 1A member 1)
- GREM1 (gremlin 1, DAN family BMP antagonist)
- TM9SF3 (transmembrane 9 superfamily member 3)
- HSD17B11 (hydroxysteroid 17-beta dehydrogenase 11)
- PIEZO2 (piezo type mechanosensitive ion channel component 2)
- FADS1 (fatty acid desaturase 1)
- PLBD1 (phospholipase B domain containing 1)
- MAP4K4 (mitogen-activated protein kinase kinase kinase kinase 4)
- TPP1 (tripeptidyl peptidase 1)

Down-regulated or lower (59):
GYS1 NPRL2 HMMR DLGAP5 CCNA2 NUSAP1 HOPX TFF3 BTG3 TOP2A RRM2 TACC3 RBP1 MAD2L1 GINS2 RAMP1 UBE2C TRIP13 HP PRC1 FHL1 VPS72 MCAM PLK1 PCLAF
ME2 CDC20 CKS1B ESR1 ZWINT CAV1 PTTG1 LPCAT1 PTMA SERPINF1 SLC39A6 CKS2 CORO1A CCNB2 CHEK2 MYCBP PRMT1 MELK ID3 UBE2S MALL KLK11 BIRC5 SDF2L1 PBK
TYRP1 CADM1 MKI67 ODC1 CDC25A HMGB2 SCUBE2 CDK1 STMN1
